Gene set: AF-16-GB72_1uM
Species: Homo sapiens
Database: Harmonizome dataset NIBR DRUG-seq U2OS MoA Box Gene Expression Profiles
Description: Dose=1uM, SR9238, LXR inverse agonist;Inverse agonist of LXR;NR1H3 gene modulator targeting NR1H2, NR1H3 (Novartis, 71478195)
Link: https://pubchem.ncbi.nlm.nih.gov/compound/71478195
Set type: drug perturbation
Association: gene-drug perturbation associations by differential expression of gene following drug perturbation
Measurement: gene expression by RNA-seq

Increased expression (3):
MYL6, RPL35, SF3B5

Decreased expression (6):
- SREBF1 (sterol regulatory element binding transcription factor 1)
- SCD (stearoyl-CoA desaturase)
- LPCAT3 (lysophosphatidylcholine acyltransferase 3)
- MID1IP1 (MID1 interacting protein 1)
- PLEKHF1 (pleckstrin homology and FYVE domain containing 1)
- CLIC4 (CLIC family member 4)
